Set: CPC006 SKM1 6H-sirolimus-10.0
Species: Homo sapiens
Database: Enrichr library LINCS L1000 Chem Pert
Set type: genes differentially expressed after treatment with a drug or compound
Resource: https://clue.io/

Up-regulated or higher (107):
ABCD3 ABR ADH5 AFTPH AKR1C2 AMT AMZ2 ANXA2P1 ANXA2P2 AP1S1 ASCC3 ASRGL1 ATN1 ATP6V1E1 BBLN BRAP C2CD5 C5 C6orf47 CACNA1G CAPRIN1 CBLL1 CCL25 CCNB1 CCZ1
CD40 CDC27 CDH3 CDHR1 CEP76 CFH CGREF1 CHD7 CHIT1 CLOCK CNTN1 COPS8 COPZ2 CORO1A CPD CRISP3 CYP2E1 CYP51A1 DCAF10 DDX18 DICER1 DNASE2 DNTTIP2 DPT DTL
EDA EOLA1 ERG ERLIN1 FMO2 GNL3L GRK6 HNF4G HOMER2 HSP90B1 HSPH1 HUS1 IER3IP1 IFT81 IGHM IL13RA1 IL17RC INVS IRX4 ITGA4 ITPR1 JUN LSM5 MAIP1 MELK
MPC2 MVB12B NEMP1 NTRK2 OGT PATJ PHGDH PKP3 PLCE1 POU3F2 PTK2B RETREG2 RFC2 RITA1 RNF34 RPA2 SLC25A13 SMC1A SMYD3 SNCA SPACA9 SRC SSBP2 STIMATE STX1A
TCF20 TLCD3A TRIM13 UBQLN2 UGDH VWA7 ZNF586

Down-regulated or lower (72):
LPGAT1, ADAMTSL2, DIPK2B, CTSD, TGM1, ECPAS, PRL, B4GALT1, LHX1, BBS4, ST6GAL1, GATA3, DAG1, PAIP1, KIAA0319L, HLA-DRA, QTGAL, NRAS, MACF1, TGM2, RAI14, BLTP2, OXCT1, INHBA, G3BP1,
BAIAP2, FAM149A, ACKR4, DOCK9, ZNF451, ABHD2, SPEN, ADA, ZNF821, CEP135, IL16, RAB11FIP2, CYP3A43, NQO2, RAB27A, NFIL3, CAPN9, GTSE1, DPP6, CLN5, ASIC2, ADRA1A, HAND2, ITCH, SRPK1,
TMEM230, CHRNA3, DGAT1, SEC63, EYA2, DHRS9, PAH, ATF4, ZSCAN18, PSMG1, ARHGAP25, PAK6, ACOT7, KIF22, APMAP, CDC14B, GPR137, ENPP1, AHCYL2, SMNDC1, LHCGR, CCNF
